Organism: Homo sapiens
Source: Enrichr library Sciplex Drug Perturbation Signatures 2025
Set type: genes differentially expressed after treatment with a drug or compound
Resource: https://jaspar.elixir.no/

Up-regulated or higher (499):
HS2ST1, CREG1, RHCE, ZC3H4, CANX, SLC1A5, LEMD3, CCND3, RELCH, ATP11A, SUPT3H, SCAI, RPL23A, ACOD1, DENND4C, PRKN, UBE3D, RANBP10, MYO3B, MAML2, LRP10, VCL, SLC6A6, ANKRD11, CLEC16A,
TAMM41, FAM193A, EHD2, MTF2, SORBS1, GALNT5, HSDL2, HECW2, PRDX5, RHOH, YWHAG, PCM1, DOCK8, RPS9, GPBP1L1, VPS41, BZW2, HDHD3, AKIRIN1, SIRT2, PNN, POLDIP3, ELP4, TIMM17A, SFTPA2,
TRIM33, EEF2, PIAS1, RNF149, ZNF407, TAOK3, GATAD2B, SCAF4, EPAS1, COMMD1, CASP8, PROC, UBN2, F8, UBE2D2, ST6GAL1, BAZ1A, SOX5, USP8, ANKS1A, BRWD1, WDR43, FGFR1OP2, COMT, MTRFR,
DENND1A, ZBTB46, FTH1, CALU, MCM9, NLK, ANTXR2, IBTK, GON4L, SYNJ2, BST2, TTC28, SIL1, LNPEP, PSMB1, TRMT11, MAN1A1, HIPK2, STK4, PCDH9, SNX6, CDK19, ZKSCAN1, MORF4L2, TLE5,
ZC3H14, GATAD2A, ATRN, DNPEP, EIF3A, GPC5, LARP1, PIK3CB, SMG1, CWF19L2, USP9X, TXNIP, MTOR, NSMAF, OR8A1, ANKRD28, IL1R1, TBC1D32, RPL32, CMC2, ATP6V0A1, CDC27, CMSS1, TPST2, GLS2,
MRPL4, GABPB1, PBRM1, SAFB2, SLC20A1, LAMP1, SCG3, GRINA, ARHGEF2, BIRC6, AKAP12, ATP1A4, POLK, VPS54, WDR44, RPL19, MFSD12, KLF9, SNRPA, SPIDR, HNRNPF, ADGRE2, VPS13C, COL18A1, UBR3,
OLA1, SSB, PHYKPL, DIPK1A, RABGAP1, STX8, NCOR1, CRPPA, TAF8, PPIB, CCT2, ABHD5, FNDC3A, RIPOR3, PRRC2B, RPS21, BRINP3, RPS3, DNAH8, USP45, TLK1, STX3, ATP5MG, FER, SCAP,
DIMT1, TEAD1, KLHL24, TRIM37, SCN9A, TNRC6A, ATP6V1E1, DHCR24, MAN2A1, TCF12, NIPBL, RAB1A, PRKAR2A, RPL5, NKRF, RORA, ELOVL6, ZNRF1, TMEM245, BPTF, RNPS1, NT5DC3, TCP1, TACC1, ELAPOR2,
SIK2, RPL35, RPSA, TBC1D14, ZNF451, ATF7IP2, ARHGAP18, HNRNPAB, RBM15, XKR3, SSR1, PTPRC, NCAPG, FKBP5, PRKCA, COPB2, NUP214, RNF111, NFATC2, CNST, PNISR, MYDGF, GTSF1, HIP1, FN1,
LMAN1, PDE7A, IMPDH2, EPB41, MAPKBP1, SGMS1, EXOC4, DSCAM, UBAC1, ASH1L, RPLP2, GTF2I, HECTD1, STAT2, SRFBP1, GOLGB1, SND1, DNM2, VPS35, AREG, UBE2Z, UBR2, MACC1, IGF2R, RPLP1,
LYSMD3, NEMF, RPS7, ETV3, RPS11, CTBP2, TMOD1, ALDH1A2, RSL1D1, UBE3C, OXNAD1, PA2G4, SENP6, STAG2, LYN, RPL38, CPEB4, DNAH14, MBOAT7, SIMC1, KIF13A, ADGRB3, BCL2L1, FBXO17, MBD5,
AKAP8L, AP3M1, CFH, STXBP5, FLT1, CRADD, LRIG2, SACK1A, RPS23, QPRT, CD63, PTRH2, HSP90B1, GAB2, HLA-E, RHD, R3HDM2, H4C8, CISD2, ABTB2, AFG2A, ATP2B1, ZNF346, IGF2BP3, SF3B1,
RNF217, TSC22D3, BID, P4HB, GALK2, RAB11FIP1, PRKDC, TRIM27, RNF138, RPL13A, PARK7, PARP4, CNKSR3, NUP42, MAPK1, ZNF846, RPL14, RCSD1, KDM5B, MORF4L1, RPL15, ERC2, SLC27A5, CCDC12, BMP2K,
CREB1, DARS1, NCOA6, SRGN, ZNF84, TET1, UBE2M, NR6A1, SYCP2L, ZMYND8, MAP4K3, RAI14, RPL3, ARHGAP17, PHKB, NUP98, FDXR, MTMR14, DDX56, SYAP1, YBX1, TFDP2, PSMD3, PSTPIP2, ZEB2,
RPLP0, UBE4B, LAPTM4B, PLIN2, PRAME, MTR, CLIC2, PGRMC2, ZNF800, SCYL2, CHD8, FTL, PLOD3, ABL1, SASH1, FAM222B, PLD3, UBE2N, RNF213, FOXP1, RPS6KC1, CAPZA2, THUMPD2, SERINC1, FAM13A,
TGFB1, MAP4K4, RSRP1, WIPI2, ATP2A2, CELF1, ZC3H13, MSI2, DYNC2I1, SH3GLB1, ARFGEF2, ZC3HAV1, ALKBH4, GMPR, NDUFS8, METTL8, CLIP2, CAB39, XPO5, MMADHC, ANK3, NEBL, USP15, HDAC4, SRRM2,
PABPC1, PHF20, BABAM2, SFMBT2, CALR, TATDN3, TNIK, EIF2A, ZZZ3, IPO11, CD81, SLC25A37, AGO3, KIAA1958, ANXA11, MRRF, PRNP, RUNX1, YWHAB, ATP13A1, PRPF40A, PRKCI, TASOR2, CDKAL1, HNRNPA2B1,
CD164, RPS6, WASF2, AIG1, LUC7L, TMEM164, ATF6, CHD4, UIMC1, MACROD1, CFAP70, NBEAL1, SLC44A5, DYM, BTBD7, PLEKHA2, AFF1, CTSC, SLC25A2, EHMT1, GRB2, RNF34, RPS2, AGAP1, NCAM2,
SIRAL2, ESYT2, PIGL, CTTN, RPS6KA2, MYO18A, INVS, ANGPTL4, TXK, EMC3, SLC19A1, HSP90AB1, TIMM23, HEXA, KATNIP, NUP58, EIF4G3, ZRANB3, SUPT16H, SFSWAP, LSM14A, TNPO1, THRB, TBXAS1, VASP,
DHCR7, BTG1, TRIM56, SRRM1, PCNT, DSTYK, HELB, FOXK2, CMC4, HUWE1, GATA2, TMEM248, GNB1, NABP1, DMD, SORT1, RPS12, RPL22, JRK, DENND5B, CD53, DDX42, NF1, SEL1L3

Down-regulated or lower (498):
AARS1, ABHD2, ACAP2, ACTN1, ACTN4, ACYP2, ADAM17, ADD3, ADGRV1, AGPAT4, AGPS, AHI1, ALMS1, ANK1, ANKIB1, ANKRD17, ANO10, AP2M1, API5, ARB2A, ARHGAP11B, ARHGAP21, ARID1A, ARID4B, ARIH1,
ARL15, ATAD2, ATAD2B, ATG10, ATP6V0A2, ATXN2, AVL9, BACH2, BAIAP2L1, BAZ2B, BHLHE40, BICRAL, BIN3, BRAF, BRCA1, BRCA2, BTNL9, CADM2, CAPN7, CAPZA1, CARD11, CASP8AP2, CAVIN1, CBR4, CCDC14,
CCDC57, CCNY, CCT6A, CD44, CDC14A, CDC25C, CDC45, CDC7, CDCA2, CDCP1, CDK17, CDK8, CDR2, CENPC, CENPK, CEP135, CEP350, CEP97, CERS6, CFAP161, CFAP20DC, CFLAR, CHD1, CLASP2, CLIC4,
CMIP, CNTNAP2, COG5, COP1, COPB1, CORO2A, CPED1, CPPED1, CR1L, CREB3L1, CS, CTDSPL2, CTNNA1, CTSH, CUL1, DAPK1, DCAF10, DCAF12, DCAF7, DCHS2, DCTN2, DCUN1D1, DDB1, DDX46, DGKH,
DIAPH1, DIAPH3, DLG5, DLK1, DMXL1, DNAJC1, DNAJC3, DNAJC6, DNAJC9, DOCK9, DYNC1H1, EIF3H, ELF2, ELOF1, EML4, EMSY, ENO1, ENOSF1, ENPP3, EPB41L2, EPRS1, ERC1, ERI3, ESF1, ESRRB,
ETV6, EVL, EZH2, FAF1, FAF2, FAM114A1, FAM13B, FAM168B, FAM178B, FANCA, FANCC, FBL, FBXL13, FBXL17, FBXO34, FBXW7, FDPS, FHIT, FLNA, FRYL, FYCO1, GALNT2, GAN, GAPDH, GART,
GBE1, GCLM, GFM1, GFOD1, GFPT1, GGPS1, GLG1, GNPDA1, GOLGA4, GPBP1, GRAP2, GRB10, GRID1, GSR, GTF2F2, HADHB, HBG1, HBG2, HBZ, HECTD4, HELLS, HERC1, HERC4, HIBADH, HLCS,
HLTF, HNRNPR, HP1BP3, HSP90AA1, HSPA5, HSPB1, IARS1, IGF1R, IGF2BP1, IKZF1, ILF3, ILRUN, IMMP2L, INPP5B, INTS6L, IQGAP1, ITCH, ITPK1, JMJD1C, JPT1, KAT6A, KCNQ5, KCTD11, KIAA0232, KIAA0319L,
KIF14, KIF18A, KLHL22, KMT2E, KNTC1, KPNA6, KRIT1, KYAT1, LBR, LDAH, LDLR, LGR4, LIMA1, LIMS1, LMBR1, LOC112694756, LRP12, LRP8, LRRFIP2, MACF1, MAGI3, MAP3K4, MAP3K5, MAP4, MARCHF3,
MARCHF7, MBNL1, MBNL2, MBOAT2, MBTPS1, MED13L, MEIS2, MELK, MFSD11, MIER1, MINDY2, MITF, MKI67, MMP12, MOB1B, MOB3B, MPC1, MRPS18B, MRPS25, MRPS27, MSH2, MSN, MTCL2, MUSK, MYB,
MYL6, MYO16, MYO19, MYO9A, MYO9B, NAP1L1, NAT10, NAV1, NCALD, NCOA1, NCOA3, NCOA4, NDFIP1, NDUFA10, NDUFAF6, NFIA, NFXL1, NFYC, NGLY1, NIBAN1, NMT1, NMU, NOL4L, NPEPPS, NQO2,
NR3C1, NSD1, NSD2, NSD3, NT5C2, NUDC, NUMB, NUP153, NVL, OPA3, OSBPL6, OTUD7B, PACS1, PAFAH1B1, PARD3B, PAXBP1, PBK, PCLAF, PDE8A, PDLIM5, PDSS2, PDZD8, PEAK1, PFDN1, PFKFB3,
PHACTR2, PI4KA, PICALM, PIP4K2A, PIP5K1B, PKN2, PKP4, PLCB1, PLCL1, PLEC, PLEKHA5, PLIN3, PLOD1, POLR1A, POT1, POU2F1, POU6F2, PPA2, PPARGC1B, PPP1R9B, PPP2CB, PPP2R5A, PPP6R2, PPP6R3, PRELID2,
PRKAR2B, PRKCB, PRMT3, PRPF38B, PRR16, PTCD3, PTK2, PTPRA, PTPRB, PTPRJ, QSER1, RAB10, RAB27A, RAB3GAP1, RABEP2, RACK1, RAD51B, RANBP9, RBBP4, RBL1, RBM26, RBM5, RBMX, RC3H2, RCOR3,
RELN, RERE, RFC3, RHBDD2, RNF145, RNF168, RNGTT, RPS16, RPS6KA5, RREB1, RTN3, RTN4, RYBP, SAFB, SAP130, SCLT1, SEC11A, SEC13, SEC24D, SELENOF, SEMA3A, SEMA4B, SENP1, SERF2, SETD2,
SETD5, SF3A3, SIK3, SIPA1L3, SKI, SLC22A23, SLC23A1, SLC25A21, SLC25A25, SLC2A3, SLC35D4, SLC39A11, SLC7A11, SLC8B1, SLF1, SLMAP, SMCHD1, SMURF1, SMYD3, SNAP29, SNX4, SNX5, SOS1, SPC24, SPG11,
SPRED2, SPTA1, SPTLC2, SREBF1, SRPK2, SSBP2, SSBP3, SSH2, ST3GAL2, ST3GAL3, ST8SIA6, STAT5A, STRN3, SULF2, SUSD1, SZRD1, TADA3, TAF3, TANC2, TANGO6, TAOK1, TASOR, TAX1BP1, TBCA, TBL1XR1,
TCF7L2, TERF1, TET3, TEX15, TFB1M, TGFBR3, TGOLN2, THSD4, TIMP1, TM9SF3, TMCC1, TMEM116, TMEM168, TMEM41B, TMEM44, TMPO, TNFAIP8, TNRC18, TOP2A, TOPBP1, TPM3, TPR, TPX2, TRA2A, TRAPPC9,
TRIM24, TTC7B, TTL, TUSC3, TWSG1, TYW1B, UBA6, UBE2B, UBE2D3, UBE2K, UBE2L3, UBE2R2, UBN1, UBR1, UCHL5, UCK2, UPF3A, USP24, USP32, USP33, USP34, USP47, USP48, UTRN, VAPA,
VIM, VMP1, VPS13B, VPS45, VTA1, VWDE, WARS1, WDFY2, WSB1, XPO1, YES1, YLPM1, YWHAE, YWHAZ, YY1AP1, ZDHHC14, ZFPM2, ZNF148, ZNF280B, ZNF445, ZNF644, ZNF655, ZNF83

Gene set: K562 TRIAMCINOLONE ACETONIDE 10NM 24H
